Organism: Homo sapiens
Source: Harmonizome dataset LINCS L1000 CMAP Chemical Perturbation Consensus Signatures
Set type: small molecule perturbation
Association: gene-small molecule associations by differential expression of gene following small molecule perturbation
Measurement: gene expression by L1000 assay

Increased expression (28):
SAP30 ASF1A SYK NR0B1 GPR17 POLG2 NCOA4 ASB4 ELSPBP1 RNF13 RAB5IF KRIT1 CDKN2AIP DHRS2 STYK1 DPY19L2P2 DDX43 KLF3-AS1 STX16 HGD TTC17 LAPTM4A CBFA2T2 SEPHS2 MAOA
SNAP25 TSPYL1 TBPL1

Decreased expression (35):
RRP8, CYP26A1, BYSL, CARMIL1, GCGR, PRKCH, MYO7A, CDH6, CNR1, SNCA, QDPR, TNFRSF9, RFTN1, ITIH5, FKBP10, TSPAN4, ANO10, PLEKHM1, ZBED2, HOXC8, LARS2, FLOT1, GSTZ1, QRICH1, NFKB1,
SYN3, DBN1, GOSR2, SLC22A4, ZNF197, CDA, PREP, IGFALS, SYNPO, PPP2R2A

Gene set: efaroxan
